Organism: Mus musculus
Source: KnockTF
Method: differential expression after knockdown or knockout of a transcription factor or cofactor; direction is not given

Most changed genes, in the source's order (500):
Ascc3 Fbxl20 Anapc16 Denr Mvk Clcnka Tshb Gfra4 Zfp677 F2rl2 Pde6d Adap1 Fam20a 2310016D03Rik Cacna1h AI504432 Ncaph2 Ramp1 Phkg1 Tomm34 Neil3 Zfp46 Ak4 3000002C10Rik Il2rb
Zswim6 Ssx2ip Mgat5b Mta1 Hsph1 Mplkipl1 Abcg4 Ifitm7 Kctd1 Stk16 Rbbp7 Slc9a7 Fmo3 Casz1 Slc22a30 Smarca4 Snap47 Ddx60 Tcp10c Rfxank Unc13b Ddx31 Aff3 Ppt2 Chpt1
Msh3 Junb Rpl35a Mnt Slc33a2 Gm5 Pde4a Nudt21 Nol6 Grn Boll Nuak2 Tube1 Defb50 Psmb6 Meaf6 Cby1 Top2a Cpd Vat1 Trappc6b Topbp1 Nudt2 Bpifa5 Gpt
Cox7a2l Stoml1 Wnt2b Slc38a1 Fgf21 Tnfsf10 Ppp6r2 Gmcl1 Nop10 Or52s1 Zfp52 Cited2 Pick1 Kcnh4 Gstt1 Samd9l Snx6 Ctsg Ugt2b1 Mios 4932435O22Rik Dus4l Smarca5-ps Scand1 Stab2
Nebl Prdx4 Timm23 Or8b1 Pvalb Mthfd2 Lrp12 Asgr1 Mccc2 Clnk Ifih1 Slc7a10 Cybb Trim14 Rabggta Sdr39u1 Mrpl47 Rara Agtpbp1 Ngp Zfp592 Arpc4 Msl3l2 Rgs16 Rufy3
Tll1 Rnf135 Eya3 Gja3 Sstr1 En2 Defb36 Pou2f1 Pbld1 Slc6a5 Rpp38 Fitm1 Klhdc1 Dscc1 Nox1 2310009B15Rik Cuedc1 Zfp41 Gm4871 Ctdsp1 Or5be3 Gkn3 Kynu Vamp2 Rdh1
Tas2r129 Nap1l2 Trak1 Tspan7 Ppp2r3a Capn10 Rai1 Hspbp1 Tigd5 Cbx6 Nemf Klhdc3 Riok2 Tmem169 Zzz3 Recql4 Wdsub1 Crhr1 Rtel1 Hs3st5 Acox2 Cyp2j13 Lgals9 Cdc42ep4 Hycc1
Gpr4 Sdr16c5 Il1rap Hyal3 Slc41a3 Rpf2 Rpf1 P2rx3 C530005A16Rik Snx10 D630024D03Rik Ctsa Glrx Tpp1 Slc20a1 Prg3 4930546C10Rik Wdr53 Sf3b3 Clec7a Marveld2 Hyls1 Ifnb1 Fmnl3 Gatad2b
Rap1a Ccdc112 Etl4 Gm16523 Or7g22 Oip5 Or51aa2 Ldhc Fhod1 Htr2c Kcnj4 Snip1 1700123M08Rik Hecw2 Dnajb6 Klhl3 Serpinb9 Trim39 Kdelr1 Pnma3 Abca9 Mpp3 Zfp219 Aldh3a2 Med14
Kpna2 Mdh1 Smarcd1 Anapc1 Rgs5 2810408A11Rik Sema4a Prpf40a Sh3rf1 Dusp12 Fan1 Tmem208 Gpr12 Ugt2b35 Abl2 Ap3b2 Tbl1xr1 Baiap2 Tro Bicc1 Grk5 Adamts13 Rps2 Atxn2 Tpst2
Ndufb2 Ak8 Flot2 Kcnn1 Zfp444 Apol10b Fbxo30 Gcat Efna4 Agmat B230217C12Rik Sp8 Zfp831 Srp14 Msl1 Mbtps1 Gpr173 Stoml2 Dppa1 Gadd45b Ehd1 Gspt1 Tnfrsf10b Prorsd1 Aqr
Kcne5 Gabrg2 Grtp1 Psen1 Stx6 Ttc7b Rab9b Tubg1 1700071K01Rik Anapc5 Sgms1os1 Gm5938 Mrpl22 Ggn Limk2 Gm8369 Mon1a Krt8 Vmn1r17 Krt85 Cenpe Hsd17b12 Spg7 Trp53inp2 Snhg5
Rabgap1 Atf6 Cdkn1b Ptpru D5Ertd605e Gm13629 Cdc25c Gm6548 Wdr5b Ndufaf2 Ddx59 2310011J03Rik Psmb9 Clpp Tex261 Phyhipl Keap1 Vcl Usp8 Cpeb2 Nbea Tmem59l Xab2 Mphosph6 Cul1
Krtap4-8 Eif2b3 Psmc3 Rabl3 Fibin 1700025G04Rik Nes Nudcd1 Gk5 BC052688 Zfat Arhgap29 Baiap3 Stx2 Zdhhc11 Gm10823 Wdfy4 Rln3 Actrt2 Brdt Zfp747 Dhdds Dach1 Tcam1 Psme3
Atp7b Or4p23 Aspn Saal1 Elane Rnaseh1 Lasp1 Gtf2h4 Ppp1r3e Abhd11 Ifrd2 Rpl13 Nipsnap1 Rpl18a Nedd1 Med17 Lin9 Zfp787 Nps Pde8a Hdac11 Lyz2 Phactr1 Uba6 Pex26
Trim37 Phyhd1 Calm2 Mtx3 Tm2d2 Ust 4921511C20Rik Gars1 Camkv Loxhd1 Rnf146 Or4p8 Dnajc8 Nrm Flnc Senp2 Nrn1l Rmi1 Cpne9 Vmn1r66 Gm11346 Mip Add1 Arhgap30 Lrrc58
Adsl Ndrg1 Nhej1 Mtdh Telo2 Pcf11 Zscan12 Fkrp Hap1 E2f3 Or13l2 Casq2 Polr3e BC025920 9430037G07Rik Wscd1 Kcng4 Tuba4a Gdpd2 Rbfox2 Prdx1 Ppil6 Zfp395 Cox4i1 Clca2
Gng12 Tmeff2 Lgr6 Nhs Hmmr Prrc2c Rpe65 Foxk2 Alox15 Pip5k1a Tmem17 Exoc3 Ctu2 Tef Mir223hg Fcgr1 Prdm9 Ltap1 Atf2 Yipf1 Dnajc12 Hsf5 Or52z14 Gm12253 Slc4a9
Gm10640 Yy2 Cd7 Mast4 Ankrd48 Mboat7 Zfp574 Pax5 Zfp467 Taf10 Epc1 Pafah2 Ppm1b Npy5r Eefsec Pip4k2c Elac1 Gapvd1 Rsph3a Pola1 Ruvbl1 Syngr4 Zfx Ebag9 Ifnar1
Zc3hav1l Mrps28 Tfap4 Ift122 Cggbp1 Smc4 1810055G02Rik Msrb2 Samm50 Erlin2 9930014A18Rik 2210408I21Rik Etfa Unc13a AI182371 Fam78b Scyl3 Reep4 Rrm1 Isy1 Khdrbs2 Cisd2 Acsl1 Loxl2 Ift172

Perturbed factor: Ezh1 (DataSet_11_233)
